Organism: Homo sapiens
Source: Harmonizome dataset DeepCoverMOA Drug Mechanisms of Action
Set type: drug perturbation
Association: gene-small molecule associations by differential expression of gene following small molecule perturbation
Measurement: protein expression by mass spectrometry

High expression (100):
- ACTBL2 (actin beta like 2)
- TTLL4 (tubulin tyrosine ligase like 4)
- SNED1 (sushi, nidogen and EGF like domains 1)
- GDPGP1 (GDP-D-glucose phosphorylase 1)
- PIGH (phosphatidylinositol glycan anchor biosynthesis class H)
- NPHP3 (nephrocystin 3)
- ANKRD39 (ankyrin repeat domain 39)
- MSX2 (msh homeobox 2)
- ANKRD13C (ankyrin repeat domain 13C)
- GPHRA (golgi pH regulator A)
- SRD5A3 (steroid 5 alpha-reductase 3)
- MAP2K5 (mitogen-activated protein kinase kinase 5)
- UBE2B (ubiquitin conjugating enzyme E2 B)
- MEGF9 (multiple EGF like domains 9)
- NDUFA3 (NADH:ubiquinone oxidoreductase subunit A3)
- SMIM26 (small integral membrane protein 26)
- CPLANE1 (ciliogenesis and planar polarity effector complex subunit 1)
- FKBP1A (FKBP prolyl isomerase 1A)
- ALG12 (ALG12 alpha-1,6-mannosyltransferase)
- MCTS2 (MCTS family member 2)
- NCKAP5L (NCK associated protein 5 like)
- RTN4RL2 (reticulon 4 receptor like 2)
- MARK4 (microtubule affinity regulating kinase 4)
- LRRC58 (leucine rich repeat containing 58)
- ZNF692 (zinc finger protein 692)
- ZNF169 (zinc finger protein 169)
- ABCB4 (ATP binding cassette subfamily B member 4)
- DERPC (DERPC proline and glycine rich nuclear protein)
- ARHGEF35 (Rho guanine nucleotide exchange factor 35)
- RCAN3 (regulator of calcineurin 3)
- SLC44A2 (solute carrier family 44 member 2 (CTL2 blood group))
- NABP1 (nucleic acid binding protein 1)
- MPDU1 (mannose-P-dolichol utilization defect 1)
- STARD3 (StAR related lipid transfer domain containing 3)
- YAE1 (YAE1 maturation factor of ABCE1)
- PRKCB (protein kinase C beta)
- MADD (MAP kinase activating death domain)
- FAM177A1 (family with sequence similarity 177 member A1)
- VIM (vimentin)
- EVL (Enah/Vasp-like)
- ZNF274 (zinc finger protein 274)
- KLHL23 (kelch like family member 23)
- SGMS2 (sphingomyelin synthase 2)
- SELENOM (selenoprotein M)
- ANKRD46 (ankyrin repeat domain 46)
- MSRB2 (methionine sulfoxide reductase B2)
- SLC35A3 (solute carrier family 35 member A3)
- PGGT1B (protein geranylgeranyltransferase type I subunit beta)
- GXYLT1 (glucoside xylosyltransferase 1)
- TRMO (tRNA methyltransferase O)
- YPEL5 (yippee like 5)
- ADGRG6 (adhesion G protein-coupled receptor G6)
- TOMM7 (translocase of outer mitochondrial membrane 7)
- TRPM7 (transient receptor potential cation channel subfamily M member 7)
- NIPA1 (NIPA magnesium transporter 1)
- ALDH3B1 (aldehyde dehydrogenase 3 family member B1)
- SLC6A6 (solute carrier family 6 member 6)
- CNNM1 (cyclin and CBS domain divalent metal cation transport mediator 1)
- IFT57 (intraflagellar transport 57)
- PLAUR (plasminogen activator, urokinase receptor)
- MIMS2 (mitochondrial inner membrane structural 2)
- RELT (RELT TNF receptor)
- GPR161 (G protein-coupled receptor 161)
- ABHD2 (abhydrolase domain containing 2, acylglycerol lipase)
- SLC25A39 (solute carrier family 25 member 39)
- RCE1 (Ras converting CAAX endopeptidase 1)
- FAM89A (family with sequence similarity 89 member A)
- TFAP2A (transcription factor AP-2 alpha)
- ZMYM5 (zinc finger MYM-type containing 5)
- LSM1 (LSM1 homolog, mRNA degradation associated)
- DDX60L (DExD/H-box 60 like)
- ARPP19 (cAMP regulated phosphoprotein 19)
- LTN1 (listerin E3 ubiquitin protein ligase 1)
- ASAH1 (N-acylsphingosine amidohydrolase 1)
- CDC25B (cell division cycle 25B)
- PHKG2 (phosphorylase kinase catalytic subunit gamma 2)
- MEX3A (mex-3 RNA binding family member A)
- LRP4 (LDL receptor related protein 4)
- ZNF320 (zinc finger protein 320)
- SPTBN5 (spectrin beta, non-erythrocytic 5)
- POLR1H (RNA polymerase I subunit H)
- TANGO2 (transport and golgi organization 2 homolog)
- ADAM17 (ADAM metallopeptidase domain 17)
- ENO1 (enolase 1)
- CDON (cell adhesion associated, oncogene regulated)
- ZNF525 (zinc finger protein 525)
- SIAH2 (siah E3 ubiquitin protein ligase 2)
- TWSG1 (twisted gastrulation BMP signaling modulator 1)
- SCO1 (synthesis of cytochrome C oxidase 1)
- TTBK2 (tau tubulin kinase 2)
- FAM199X (family with sequence similarity 199, X-linked)
- TMCO4 (transmembrane and coiled-coil domains 4)
- ZNF2 (zinc finger protein 2)
- ZNF639 (zinc finger protein 639)
- PBX3 (PBX homeobox 3)
- PABIR2 (PABIR family member 2)
- TBC1D16 (TBC1 domain family member 16)
- SERINC1 (serine incorporator 1)
- FASTKD1 (FASTK mitochondrial RNA regulator 1)
- DNAJC5 (DnaJ heat shock protein family (Hsp40) member C5)

Low expression (98):
NDOR1, OTC, CCAR2, USP48, SIGIRR, SMO, RNF13, ANXA6, SLC11A2, PMFBP1, MEX3C, TEPSIN, PPARD, MYT1L, NEB, NOL3, ATL1, NOS1, SOX12, BCOR, TGFB1I1, LAMA2, NHSL1, BAHCC1, CLCN2,
USP19, SLC30A3, ZNF428, SIVA1, HSP90AB4P, ZNF658, IGFN1, GGACT, SAXO6, METAP1D, SLC41A3, ZNF77, ZNF608, CCDC110, DYNLT3, HAS3, ZNF888, FBXW4, NAT9, HBA1, HK3, ZFYVE27, ARMC7, L1RE1, DCLK2,
FAM117B, RGS12, RNF145, RUSC2, CNBP, MISO1, ETV6, MKRN3, KCTD12, MYADM, MCOLN1, CALU, ZNF76, TBP, UHMK1, XDH, SFT2D3, CNTNAP1, F10, USP53, TXN2, EEF1A1, ANKRD44, MYH16, TSPAN31,
GNAZ, TPM1, HNRNPU, F13A1, NFX1, TRIM29, ZNF669, MKX, CROCC2, MARCHF6, KDM6B, TESK1, TM7SF2, WDR20, STC2, CFAP58, GSE1, ATE1, DCAF5, DAP, ELF3, ABAT, CCDC112

Set: SB 218795
Link: https://pubchem.ncbi.nlm.nih.gov/compound/6604858
